Gene list: 3hr nitrosodiethylamine
Species: Rattus norvegicus
Database: Enrichr library TG GATES 2020
Set type: genes differentially expressed in rat or human cells and tissues after a compound
Resource: https://toxico.nibiohn.go.jp/english/

Genes (652):
Abca1, Abcb9, Abcc4, Acaca, Acot2, Actn4, Acvr1, Adam8, Adamts1, Adamts7, Aen, Agap1, Akr1c8, Aldoa, Alkbh1, AMD2, Anapc16, Ankrd28, Anks1a, Anpep, Arap2, Arfgef2, Arhgap21, Arhgap26, Arhgap5,
Arhgap6, Arhgef26, Arid1b, Arid5a, Arl13b, Arl15, Arl4a, Ascc3, Asl, Asph, Aspm, Tat, Atf3, Atf4, Atf5, Atl3, Atp11a, Atp11c, Atp1b1, Atp6v1b2, Atp8a1, Atp9b, Atrn, Atxn7l1, Aurka,
Aurkb, Bag5, Bbc3, Bcl2l1, Bcl6b, Bet1l, Blcap, Bloc1s2, Bloc1s4, Bltp1, Btbd10, Btg2, Bub1, C11h21orf91, C1h19orf48, C2h4orf46, Cadps2, Caprin2, Cbfa2t3, Cbll1, Ccdc137, Ccn2, Ccna2, Ccnb1, Ccnb2,
Ccng1, Ccnt2, Cdc20, Cdc42ep1, Cdca3, Cdh2, Cdk14, Cdkl5, Cdkn1a, Cdkn3, Cebpb, Cebpd, Cenpf, Cenpw, Cep70, Cep95, Cgrrf1, Champ1, Chic2, Chn2, Cidec, Cinp, Cipc, Clasp1, Clic2,
Cnksr3, Cnot1, Cobl, Cobll1, Copg2, Coq10b, Corin, Cpne8, Cpt1b, Crat, Crcp, Crebl2, Csrnp1, Cstpp1, Ctsl, Cux1, Cyp1a1, Cyp26b1, Cyp4b1, Dapk1, Dbr1, Dclre1b, Ddias, Ddit3, Ddit4,
Ddx21, Ddx28, Dennd1b, Depdc1, Deptor, Dipk2a, Dixdc1, Dlgap1, Dmxl1, Dnaaf9, Dock7, Dock8, Dock9, Dsg2, Dusp1, Dusp5, Dym, Ect2, Ednra, Efr3a, Egr1, Ehbp1, Eif1-ps3, Eif1a, Eif1b,
Eif2ak2, Eif4g3, Elp4, Enc1, Enox2, Eola1, Epb41, Epha2, Eppk1, Erc1, Ercc6, Ercc6l2, Esm1, Esrrg, Etl4, Ets2, Evi5, Ext1, Fahd1, Fam110c, Fam120c, Fam171b, Fam220a, Fam222a, Fam32a,
Fam43a, Faxdc2, Fbxo30, Fbxo45, Fnip2, Focad, Foxj2, Foxp1, Fsaf1, Ftsj3, Fubp1, Fyco1, Fzd1, Fzd4, G3bp1, Gadd45a, Gadd45b, Gar1, Gas5, Gdf15, Ggct, Gjd3, Glyctk, Gna14, Gnl3,
Gpam, Gphn, Gpsm2, Grem2, Gria3, Gstm3, Gtf3c4, Gtpbp4, Gtse1, Hectd2, Herc3, Hes1, Hexim1, Higd1a, Hjv, Hmmr, Homer1, Hook1, Hspa1a, Hspb8, Hyal3, Icam1, Ide, Idnk, Ier2,
Ier5, Ifrd1, Igf2r, Imp3, Inhbe, Insig1, Insig2, Iqgap2, Irf2bp2, Itpr2, Jarid2, Jchain, Jun, Jund, Kat2b, Kctd20, Kctd5, Kdm6a, Kiaa1958, Kif11, Kif16b, Kif20a, Kif20b, Kif22, Kif23,
Klf10, Klf11, Klf12, Klf3, Klf6, Klhl22, Klhl23, Klhl25, Klhl26, Knstrn, Kntc1, Lcmt2, Cdk1, Ldlrad4, Lgalsl, Lig4, Limk2, Lin7a, Lmcd1, Lmnb1, Lmo7, LOC100909675, LOC100909928, LOC100910424, LOC100911553,
LOC100912031, LOC100912041, LOC100912093, LOC102547700, LOC102549726, LOC102551251, LOC102552369, LOC102553917, LOC102554026, LOC102554695, Med14, Lrba, Lrig3, Lrp1, Lrrfip1, Ltn1, Lto1, Ly75, Lysmd2, Lysmd3, Lyst, Macir, Mad2l1, Mafb, Maff,
Mafg, Mafk, Magee1, Magt1, Mak16, Man2a1, Map2k6, Map3k20, Mapkapk2, Masp2, Mat2a, Mbnl1, Mbnl2, Mcl1, Mdm2, Med7, Mest, Mex3c, Mfsd2a, Mia3, Micall1, Midn, Mipol1, Mki67, Mllt3,
Mms22l, Mnat1, Mocos, Mpdz, Mybl1, Myc, Mycbp2, Myd88, Dtnb, Myo18a, Myo1d, Myo5b, Myo6, Mzb1, Mzt1, N4bp2, NAIP3, Nat2, Nbas, Nceh1, Ncoa1, Ncor1, Nedd9, Nfe2l2, Nfia,
Nfib, Nfkbiz, Nfya, Nifk, Nim1k, Nip7, Nipbl, Nmd3, Noct, Nol8, Nolc1, Nr0b2, Nr3c2, Nsd3, Nt5e, Ntmt1, Nup205, Nusap1, Onecut2, Osbpl8, Osgin2, P2ry2, Pa2g4, Paqr7, Pard3,
Parp14, Parp4, Patj, Paxbp1, Pbrm1, Pbsn, Pcf11, Pde3b, Pdgfc, Pdk4, Pdp1, Pdp2, Pdpk1, Pdrg1, Peli1, Peli2, Pelo, Pex11a, Pf4, Pgpep1, Phf19, Phf23, Phgdh, Phlda2, Phlda3,
Phldb2, Phtf2, Pi4ka, Pias3, Pik3c2a, Pik3c2g, Pkn1, Pkp4, Plcb1, Plce1, Pld1, Plekha5, Plin2, Plk2, Pln, Plxna1, Pnrc1, Poc1b, Pola1, Polb, Polr1f, Poteml2, Ppcs, Ppm1d, Ppp1r15a,
Ppp3ca, Pptc7, Prc1, Prcd, Prim2, Prkdc, Prmt2ip, Psd3, Psme4, Psmg3, Ptpn21, Ptpn3, Ptpn4, Ptprd, Ptprj, Pttg1, Pvr, Pxmp4, Qtman, Qtrt1, Racgap1, Ralgapa1, Rapgef2, Rasal2, Rassf1,
Rb1, Rbfox2, Rbl1, Rbm34, Rbm43, Rbm4b, Rcan1, Rchy1, Rell1, Reps2, Rev3l, Rfx4, Rgs2, Rhob, Rhpn2, Riok2, Riox1, Ripk4, Rmi1, Rnd3, Rnf144a, Rnf169, Rnf213, Rngtt, Rnmt,
Rpp38, Rps13, Rps24, Rrm1, Rrp7a, Rrs1, S1pr3, Sack1h, Sall1, Sbf2, Sbk1, Scaper, Sdc4, Senp7, Serinc5, Sertad1, Sesn2, Sfmbt1, Shank2, Ska1, Skic3, Skil, Slc10a3, Slc10a7, Slc16a6,
Slc1a2, Slc20a1, Slc25a10, Slc25a15, Slc25a25, Slc25a29, Slc25a32, Slc25a45, Slc35a4, Slc38a2, Slc38a9, Slc41a2, Slc4a4, Slc6a6, Slco1a1, Slco1a4, Slmap, Smarcc1, Smc2, Smim15, Smyd3, Snx24, Sorbs2, Sorl1, Sowahc,
Sox6, Spata2L, Spc25, Spdl1, Spidr, Spring1, Sprtn, Spsb1, Sptbn1, Srbd1, Srfbp1, Srsf4, Srsf6, Srxn1, Stag2, Stau2, Stbd1, Stim2, Stk17b, Stxbp6, Svil, Syne2, Sys1, Taf1d, Tap1,
Tbc1d14, Tbc1d31, Tcf12, Tcf7l2, TCPM1, Tcta, Tead1, Terf2ip, Tet3, Tgif1, Them4, Thrb, TIC1, Ticam1, Timm8a1, Tiparp, Tmem100, Tmem131, Tmem135, Tmem185b, Tmem9, Tnfrsf12a, Tob1, Top2a, Tor3a,
Tp53inp1, Tp53rkb, Tpm4, Tppp, Traf4, Trib1, Trib3, Trim2, Trim65, Trio, Trmt10c, Trmt6, Tsc22d2, Tsc22d3, Tsku, Tslig2, Ttc3, Ttpal, Tubb2a, Tut4, U2af1, Ube2c, Ubl4a, Ubr1, Uggt1,
Usp24, Usp34, Usp36, Usp9x, Uspl1, Utp3, Utrn, Veph1, Vma22, Vps13b, Vps41, Vps9d1, Vwa8, Vxn, Wdfy3, Wdr12, Wnk1, Wrn, Wsb1, Zbtb20, Zbtb21, Zbtb34, Zbtb35, Zbtb6, Zcchc10,
Zcchc3, Zfand2a, Zfand5, Zfas1, Zfhx3, Zfhx4, Zfp277, Zfp407, Zfp467, Zfp574, Zfp592, Zfp597, Zfp609, Zfp612, Zfp622, Zfp639, Zfp672, Zfp688, Zfp703, Zfp704, ZFP750, Zfp770, Zkscan1, Zmym5, ZNF346,
Znrf2, Zscan5b
